Organism: Homo sapiens
Source: Harmonizome dataset Tahoe Therapeutics Tahoe 100M Perturbation Atlas
Set type: drug perturbation
Association: gene-drug perturbation associations by differential expression of gene following drug perturbation
Measurement: gene expression by RNA-seq

Increased expression (100):
LMO7, LAMC2, FTH1, LAMA4, GPRC5A, GRAMD1B, LGALS12, PTPRM, SEMA3C, PM20D1, SLTM, THSD4, OSMR, CD55, ATP2B1, TPT1, EFNA5, ANXA2, AHNAK, CES1, BMAL2, SEMA4B, NR3C1, H1-0, NR4A1,
LAMB3, CYP24A1, SRGAP1, SHANK2, DOCK5, KLF5, BCAR3, ABLIM1, HDLBP, NAMPT, LPP, NTN4, CEACAM6, CCSER1, LRP12, NCOA7, EXT1, PHLDB2, MAML3, GM2A, ERRFI1, CEMIP, ACSL3, B2M, ELL2,
PJA2, EMP1, FOXP1, RIMS2, RAB10, DSPP, UGDH, SLC7A11, SLC38A2, CEACAM5, ATP1B1, ST14, AHNAK2, CDC42BPA, PBX1, NCOA3, RAD21, ANKRD10, TBC1D8, TENT5A, KRT8, RAPGEF2, TRIM56, TXNRD1, MRTFB,
AFF1, HSPA5, STC1, RAB27B, GPC5, TNS3, ARF1, SCEL, BRIP1, TAOK3, SMYD3, SQOR, MGST1, CXCL8, TMED2, CD163L1, BAIAP2L1, RNF213, RERE, PTTG1IP, IFNGR2, RNF145, RACK1, PDE4D, EXOC6B

Decreased expression (100):
ERO1A, NDRG1, GAPDH, GBE1, ANKRD12, HSP90B1, SPAG9, KCNMA1, HERC4, RBM39, P4HA1, HSP90AA1, FAM13A, MCL1, GSK3B, PDIA3, CSNK1A1, UBA6, LANCL2, SMAD3, FNIP1, ZNF292, RPS6, SEC61G, TMEM87A,
EGR1, KTN1, RABGEF1, GOLGA4, KMT2E, APLP2, BLZF1, MKI67, MT2A, RPS2, PDE8A, GLS2, STAT1, ARIH1, ARID4B, RAP1B, MACF1, PCBP2, GPC6, NIPBL, SON, DTNA, CAPZA2, ACBD3, NUP58,
USP34, RAB1A, MSN, SLCO4A1, SETD5, KDM6A, KDM2A, DNAJC3, PPP6R3, ESYT2, HIVEP2, MON2, RPL37A, ENSA, FNDC3B, POTEF, TBC1D22A, SUCO, RPL7, NFKBIZ, TMF1, TTC17, P4HB, CCNL1, PDXDC1,
TFG, PPFIA1, CCNK, NFAT5, CLTC, PYGL, PRRC2C, PTPRD, PHLDA1, SRP54, GOLGB1, DSCAM, ZMYND8, ATP2A2, BOD1L1, NBAS, SEPTIN2, EIF4G2, PDIA6, ZNF638, CHD1, RPL9, PAPOLA, NOP58, SLMAP

Set: Relugolix_NCI-H1573
Relugolix perturbation in NCI-H1573 cell line (Tahoe Therapeutics)
